# POU4F2

Organism: Homo sapiens
Source: Harmonizome dataset CM4AI KOLF21J CRISPRi Gene Perturbation Atlas
Set type: gene perturbation
Association: gene-gene perturbation associations by differential expression of gene A following perturbation of gene B
Measurement: gene expression by RNA-seq

POU class 4 homeobox 2. The protein encoded by this gene is a member of the POU-domain transcription factor family and may be involved in maintaining visual system neurons in the retina. The level of the encoded protein is also elevated in a majority of breast cancers, resulting in accelerated tumor growth. [provided by RefSeq, Sep 2011] (NCBI Entrez Gene Database, 5458)

Increased expression (197):
CEMP1, CELA3A, WNT3A, GLYAT, CCNB3, OR10A2, OR2AG2, CCL5, MUC5B, TRIM15, TMEM176A, TMEM176B, ARID3C, MAP3K7CL, SLC5A1, VTN, AKR7L, SIGLECL1, ASPDH, NANOS3, MBD3L5, FETUB, TUBB8, KLHL24, OC90,
TMEM121, GNRHR, B3GNT6, CORO6, AIRE, FGF9, OCSTAMP, CRIP1, RLN3, SLC30A4, RPE65, MFAP4, PBOV1, GPR22, TNIP3, LRRC10B, SLC28A2, RNASE7, FOXQ1, COXFA4L3, SQOR, ALDOB, GBP4, GPX2, CD300LF,
PLCZ1, BDKRB1, SPATA22, MYOCOS, CCN5, PRKN, COXFA4L2, CSNK2A2IP, DRC5, AGA-DT, LINC02798, CFAP97D2, SPAAR, CFAP157, IMPG1, MAGIX, ABCA9, C10orf67, IDO2, CLIP4, IRF5, LTBP2, DMP1, RS1, PVRIG,
TMEM235, NPIPB9, LRIT3, SAMD15, IL1R1, DENND3, GLIPR1L2, MS4A13, PIWIL1, LSP1, APOBEC1, CPNE5, NIM1K, ANKRD66, IL21R, TMEM204, CREG2, ALDH3B2, TTC9B, BAHCC1, LMOD2, CXCR6, CRYBB2, AQP7, CNTF,
ZNF703, OXGR1, CSTA, SYNE3, MAMDC4, TMEM31, BTNL3, MUC19, CCL15, ANKRD55, SSX2IP, LRRC25, KCNA5, GGA1, LY6G6C, OIP5, CFP, AMH, CD200R1, ZC3H12D, KCNN4, ZCCHC12, KLK14, FBXO40, GTF2A1L,
CALR3, LY96, ITGB2, CHST5, ZNF132, KCNK9, LAMP3, ACKR2, C5AR2, CARD6, CHRM4, NUTM2F, DCAF8L2, POTEF, PLA2G1B, IFITM10, BPIFC, TMEM156, GRAPL, ALOX15B, NLRP9, TBC1D28, DYTN, OR9Q1, P2RX7,
NGB, SOST, CACNG3, PRSS21, GNG8, PLA2G4E, ASCL1, JMJD6, KIF15, RANBP3, SLCO2A1, RIPOR2, SLF2, ABCF3, PHLDA2, BLOC1S6, KAT6A, SLC67A2, CETN3, SF3B1, MROH1, EVPL, TMEM272, TEKT5, RUBCN,
SNX17, ZNF610, ZNF749, ATP8B2, PGPEP1, SLC12A8, LRRN2, AAMDC, KIF24, SUGCT, CACNA1B, ARHGEF28, UBR4, SH3BGRL, ZC3H7B, ZNF586, DOCK10, CAV2, C2CD3, NOP58, FZD6, DNAJC3

Decreased expression (96):
CFAP299, RPL32, IFI6, HIPK1, HYPK, ST8SIA4, VENTX, PRDX1, SPINT4, ANGPTL7, KCNJ2, AOC3, GBA3, PTGER4, BAAT, TMEM121B, NECTIN4, JADE3, LMNTD2, PXDC1, PHLDB1, RPL21, RPL10, TMEM229A, ZEB2,
PAX5, SEC61B, EBF2, CD248, TMEM131, CFAP61, ARL3, TXN2, CLEC4C, TMED6, ZNF835, PLET1, RPL8, CALHM2, LRRC26, PSMB3, DNAAF4, AASDH, SPMIP4, HSD17B1, FER1L5, EMILIN3, TBC1D24, DEMA1, RPL30,
RPS10, C4orf36, THOC5, FKBP14, ZSCAN1, RFC3, TOPBP1, PRMT2, RPL18A, RPL13, APOO, RPS5, ARMH4, TRANK1, GLRX, NSG1, CCDC24, ZNF775, PRLR, LMBR1L, H2AZ1, BOLA2B, QARS1, PSMD13, RPL3,
ALG6, CA14, ATP6V1G1, CPLX2, SPAG16, RPLP2, TTC38, MED4, ODAD4, UQCRH, SH3KBP1, PPP1R3D, ABLIM3, TMSB4X, CBS, MED13L, RPL26, RPS4X, SLC25A15, GNB2, CYCS
